Organism: Homo sapiens
Source: Harmonizome dataset LINCS L1000 CMAP CRISPR Knockout Consensus Signatures
Set type: gene perturbation
Association: gene-gene associations by differential expression of gene A following perturbation of gene B
Measurement: gene expression by L1000 assay

Increased expression (249):
FABP4, ABHD4, BEX1, GNAS, SRC, CPE, APOD, MYBPC1, SFRP1, FHL1, ADIPOQ, CD36, GPRC5B, G0S2, NPY1R, EEF1A2, CAV1, ZBTB18, SNX10, CYP1B1, TMSB15A, IRS2, GABRP, PLIN1, ARNT2,
ADH1B, PPP1R1A, ZBTB35, DNAJA3, F13A1, TPSAB1, CPVL, NFKBIE, LCP1, CCP110, SERPINB8, TBC1D9, TM4SF4, LGALS1, FRZB, TSPAN13, NIBAN1, CHRDL1, MYBL1, PDGFC, SOX11, SYNM, CPB1, DCLK1, PROM1,
SERPINF1, STC2, TNNT1, SCUBE2, DPT, SCGB2A2, CFD, SPARCL1, RTN1, RB1, CILP, NELL2, MEF2C, TFF1, PCSK6, AKR1C3, ANXA5, OPN3, EGR2, KRT81, ENPP1, TSPAN7, ARHGAP29, QKI, ASPN,
GSTM3, ORC1, SERPINA3, PNMA8A, ATP1A2, NPTX2, TTN, CTSK, CIDEC, CA2, AKR1B10, LMO3, ACTA1, GAS7, NOVA1, ABAT, SUB1, JAM2, HMGN5, COL6A2, ZNF589, PLAGL1, KLHL41, STK10, HHEX,
RTN2, COL15A1, CES1, IGF2BP3, TRIB3, SLCO4A1, IL10RA, IQCK, CITED1, HSPB8, ARMCX1, C1orf115, ADGRG2, NEAT1, PJA1, TUBA1A, ITM2A, CD52, ADCY1, CDCA4, FXYD6, AGR2, REEP1, MYOT, DUSP5,
KRT19, SLC38A1, HK2, SLC24A3, JCHAIN, SV2B, ANXA4, FKBP4, PPM1B, TPBG, ANXA10, NTRK2, CNN3, VNN1, RCBTB2, ANGPTL2, MYL11, RFC5, PAN2, INHBE, GYG2, CD40, EGFL6, CKM, TCEAL9,
GOLM1, GPC3, PLXNC1, CCNG1, ITIH5, SSPN, PRELID3B, MYL1, PDGFRL, TNNI1, EIF1AY, FIS1, A2M, DDR2, MYL2, CCL8, DDIT3, FGFR2, SLC16A1, TMEFF1, CDO1, CCL19, SYCP2, PDE10A, ABCA5,
SCD, MYH2, NBEA, PDLIM5, OGN, CASP10, MFAP2, ARHGEF6, GABRE, LYZ, MFAP4, PHF20, MXI1, SEMA6A, PDE4DIP, GTF2H2B, RAB33A, NFIB, OSBPL11, SNX1, FUBP1, TPD52, AADAC, ITGAM, IGSF1,
FABP7, SLC25A15, TSPO, PCDH17, SH3BGRL, STARD13, HYOU1, LPAR6, NUP58, ENO3, HSD17B2, FN1, NDUFS4, PLAAT1, G6PD, SLC19A2, SACS, MAGED2, HSD17B11, DAXX, MGP, ANK2, BID, STK39, PRSS3,
PMP22, COL5A2, GBA1LP, ROPN1B, CNPY3, ZNF217, DYRK2, TMED5, ISL1, TOB1, ATAD2, TXNIP, CHIT1, JAKMIP2, ZC3H13, GLS, CD48, BBX, SIDT2, AZGP1, CHN2, CRISP3, AMOTL2, H1-4

Decreased expression (249):
AQP3, IGFBP2, MMP12, CALB1, TLCD3A, CEMIP, KCNJ15, ADI1, CLDN10, EMX2, DIPK1A, TUBB4B, BBOX1, SPON1, PRUNE2, BAMBI, HSPA2, CXCL1, TRIM22, MUC16, PERP, HSPB1, FERMT1, LCN2, FOLR1,
INHBA, MME, SLC47A1, S100A2, PODXL, SCNN1A, CXCL8, WNT5A, TXNDC9, RGCC, NDRG1, MPZL2, CD9, IL1R1, STEAP1, BIK, TUBB3, PSMB8, PRODH, TPM4, S100A7, KIF2C, HSPA1A, IMPA2, CHST2,
LTBP1, MAST4, ALOX5AP, CH25H, IFI27, CFI, OGDHL, TUBB2A, NT5E, COXFA4L2, FAM107A, SLC39A8, SELENBP1, TSPAN12, ASRGL1, UBE2L6, TNC, KRT16, EGLN3, DPEP1, GBA3, KRT1, BPHL, HOXB6, SORL1,
SCGB2A1, HERC6, SLC22A4, RAB15, CYP27B1, SEL1L3, S100A9, KLK11, AOC1, SLC15A2, DDX11, IRF7, CTSB, COL18A1, HOXB2, TYRP1, CEACAM5, GPR137B, OSBPL3, ZNF544, DPP4, AUTS2, S100A8, MDK, F2RL1,
TBX2, IFI35, IFRD2, VSNL1, CLCA2, RNF167, KLK6, MVP, UBE2S, KLK8, HLA-B, PHLDA2, ALCAM, LYPD1, SEMA3F, ID3, NNMT, LBH, AK1, EIF5, SEMA4C, MAL, TMPRSS4, EYA2, KLK10,
CD74, PGGHG, PAEP, HCLS1, C1RL, VAMP8, BTF3P11, AGT, RNASET2, GALNT10, LYPD3, ENG, DEFB1, MIPEP, CA12, NARF, PRPF4, OXA1L, QPCT, BGN, HIVEP2, ACOX2, TPI1, IDH2, KLK7,
FHOD3, ACAA1, SH3YL1, H2AC25, ZNF205, ISG15, PLAT, GALNT6, NDRG4, PRRG4, PITPNC1, HSD17B8, HDAC9, COL7A1, PGAM1, MSRB1, ECM1, SATB2, SULF1, CD38, AOPEP, WFDC2, KRT13, CD59, TAP1,
LY6D, EPHB4, EAF2, IGFBP6, UXS1, MZB1, ISG20, ZNF586, IFIH1, IKBKE, KRT6A, TMEM243, BHMT, PDZK1IP1, PSMB9, SPRY4, CCNF, RAMP1, CRYM, TTC38, CST7, PUF60, TNFAIP3, MARCKSL1, XPO7,
GUCY2C, GP1BB, PLK1, BSPRY, SRGN, ANO10, CXADR, POP5, TPM2, MAP3K6, AHNAK2, MMP10, IFIT1, SUGCT, EIF4A3, POF1B, HDHD3, VAMP5, RHOB, TACSTD2, USP18, NOP56, LAMP3, GSTT1, TSC22D3,
ARVCF, CYB5A, COPS7A, NAT1, RIMBP2, TM7SF2, HOXC10, VCAM1, PTGES2, GARS1, MRPL28, IFITM2, CDK18, MRPL12, KLF6, RIPK4, BBLN, GIPC1, HSD11B2, MAP7, CHST1, CDH2, QPRT, FSCN1

Gene set: PHF5A
PHD finger protein 5A. This gene encodes a subunit of the splicing factor 3b protein complex. Splicing factor 3b, together with splicing factor 3a and a 12S RNA unit, forms the U2 small nuclear ribonucleoproteins complex (U2 snRNP). The splicing factor 3b/3a complex binds pre-mRNA upstream of the intron's branch site in a sequence-independent manner and may anchor the U2 snRNP to the pre-mRNA. The protein encoded by this gene contains a PHD-finger-like domain that is flanked by highly basic N- and C-termini. This protein belongs to the PHD-finger superfamily and may act as a chromatin-associated protein. This gene has several pseudogenes on different chromosomes. [provided by RefSeq, Jul 2008] (NCBI Entrez Gene Database, 84844)
Link: https://ncbi.nlm.nih.gov/gene/84844
